# ZNF75D

Organism: Homo sapiens
Source: CM4AI KOLF21J CRISPRi Gene Perturbation Atlas, Harmonizome

Up-regulated genes (228):
ABCA4, ACOT2, ACR, ACTR1A, AGTR1, AKR1D1, ALKBH5, AMER1, ANKRD55, APOBEC4, APOL6, ARSF, ASCL5, B3GNT6, BAHCC1, BARX2, BATF, BEND2, BEST3, BHLHE22, BLK, BTN2A2, C1QL3, C9orf152, CACNG3,
CASQ2, CCL27, CD14, CD80, CD8A, CD8B2, CEACAM8, CFH, CHD6, CHRNA6, CIMAP1B, CIMIP6, CLCNKA, CLDN22, CNTN6, COXFA4L3, CRY2, CRYBA1, CSTA, CTSF, CXCL11, CYLC2, CYP1A1, CYP2C8, CYP4A11,
DBH, DHX9, DIAPH1, DLK1, DLX5, DNAH7, DNAJA2, DNAJB13, DNAJC22, DONSON, DPPA2, DRD5, DYTN, EIF3C, EIF3I, ERMARD, ERVFRD-1, ETFA, EVI2A, FAAP24, FAM9C, FAT4, FBN3, FCHSD1, FGD6,
FKBP11, FRMD4B, FSTL3, FYB1, GARIN6, GATA2, GATA3, GBX2, GDF9, GJA3, GMCL2, GPR37L1, GRAPL, GRIN1, GSC2, GSTA1, H2BC3, HAO2, HLA-B, HLA-DQB1, HPSE2, HTR3B, HTRA4, IDS, IGFBP4,
IGLON5, IHH, IL23R, IL27, IQCF1, IRX4, ISLR, KCNA5, KCNK7, KHDC3L, KRT72, LILRA4, LRIT3, LRP11, LRRC40, LRRC46, LYNX1, LYVE1, LZTR1, MARCHF1, MAS1, MBOAT4, MCUR1, MEOX1, MEPCE,
MGAT4D, MGAT5, MLN, MOBP, MRPL23, MSANTD5, MSX2, MTNR1B, NANOS3, NECTIN4, NELFB, NLGN2, NOTUM, NPC2, NXF2B, NYX, OAZ1, OR10G3, OR13G1, OR56A3, OR5V1, ORM2, PAPOLG, PCDHAC2, PCDHGB1,
PCDHGC4, PDE6H, PDPK1, PHF5A, PKDREJ, PMP2, PODN, PPP1R27, PRDX1, PRR27, PRR4, PRSS38, QRFP, RBP4, RD3, RGS9BP, RNASE4, RNF183, RNF20, RTP3, SCPPPQ1, SDHAF3, SDR16C5, SDR9C7, SERF2,
SERTM2, SIX3, SKOR1, SLC18A1, SLC25A41, SLC35E4, SLC39A8, SLC44A2, SLC5A7, SLC6A4, SLC7A6OS, SLURP2, SMIM32, SMR3B, SOX14, SPDEF, ST6GALNAC1, TAS2R1, TAS2R13, TBX10, TCEA3, TEKTL1, TEX26, TFAP2A, TH,
THAP9, TIMM22, TLR7, TMEM271, TMEM60, TMPRSS4, TP53BP1, TRAF3IP3, TRIM29, TRIM50, TSC22D1, TSPAN12, TSPAN8, TXNDC8, TYROBP, UBAP2, UGT2B4, VSX1, VWA3B, WNT2, ZC4H2, ZCCHC4, ZNF23, ZNF324, ZNF467,
ZNF560, ZNF831, ZP1
